Gene set: CPC002 VCAP 6H-doxepin hydrochloride-10.0
Species: Homo sapiens
Database: Enrichr library LINCS L1000 Chem Pert
Set type: genes differentially expressed after treatment with a drug or compound
Resource: https://clue.io/

Up-regulated or higher (27):
ADGRB1 AFF1 AKR1C1 ALPG ARPP19 ATF7IP ATP6V0C ATP9A ATXN7L1 B3GALT4 BAHD1 BBX BCL6 CASP10 CCND3 CD7 CREBBP CYB5B DCTN5 DENND3 FDPS FSTL3 GAR1 HADHA HCG4B
TOR1A WIPI1

Down-regulated or lower (32):
WWC2 NOX4 ATP1B1 TM4SF1 PTPRC ACSBG1 CAD NR4A3 LPCAT4 TCTN3 COL4A3 CDH3 BBS10 GNG5 NTRK2 NQO2 PTMA HMOX1 NFX1 BRAP PTPN22 ECPAS KDM4A KAZN PPP1R14B
ID4 FGFR4 KIAA0319L GFAP BICD2 CALU GABPB1
